# CPC014 A549 24H-BRD-K40175214-10.0

Organism: Homo sapiens
Source: Enrichr library LINCS L1000 Chem Pert
Set type: genes differentially expressed after treatment with a drug or compound
Resource: https://clue.io/

Up-regulated or higher (64):
- FAM182B (family with sequence similarity 182 member B)
- CEP57 (centrosomal protein 57)
- CD52 (CD52 molecule)
- CNPY4 (canopy FGF signaling regulator 4)
- JPT2 (Jupiter microtubule associated homolog 2)
- ARHGAP33 (Rho GTPase activating protein 33)
- BHLHE40 (basic helix-loop-helix family member e40)
- KPNB1 (karyopherin subunit beta 1)
- ERAP1 (endoplasmic reticulum aminopeptidase 1)
- BAIAP2 (BAR/IMD domain containing adaptor protein 2)
- GRIK1 (glutamate ionotropic receptor kainate type subunit 1)
- EN1 (engrailed homeobox 1)
- DEPDC1 (DEP domain containing 1)
- NRG1 (neuregulin 1)
- CEP164 (centrosomal protein 164)
- PRCP (prolylcarboxypeptidase)
- ITGB6 (integrin subunit beta 6)
- PLSCR2 (phospholipid scramblase 2)
- GTF2H2B (general transcription factor IIH subunit 2B (pseudogene))
- CCDC59 (coiled-coil domain containing 59)
- ITGB5 (integrin subunit beta 5)
- UBR5 (ubiquitin protein ligase E3 component n-recognin 5)
- RIMS2 (regulating synaptic membrane exocytosis 2)
- ITGBL1 (integrin subunit beta like 1)
- SLC29A1 (solute carrier family 29 member 1 (Augustine blood group))
- PPP1R17 (protein phosphatase 1 regulatory subunit 17)
- ARHGAP35 (Rho GTPase activating protein 35)
- TCERG1 (transcription elongation regulator 1)
- STK10 (serine/threonine kinase 10)
- PIGB (phosphatidylinositol glycan anchor biosynthesis class B)
- SLC30A10 (solute carrier family 30 member 10)
- HRH3 (histamine receptor H3)
- GUCY1B1 (guanylate cyclase 1 soluble subunit beta 1)
- GFUS (GDP-L-fucose synthase)
- CCNH (cyclin H)
- FRS2 (fibroblast growth factor receptor substrate 2)
- KIAA0753 (KIAA0753)
- COL4A3 (collagen type IV alpha 3 chain)
- CTBP2 (C-terminal binding protein 2)
- ATP6V0E1 (ATPase H+ transporting V0 subunit e1)
- TACC2 (transforming acidic coiled-coil containing protein 2)
- CDC14A (cell division cycle 14A)
- PTGDR (prostaglandin D2 receptor)
- CASP6 (caspase 6)
- LDB1 (LIM domain binding 1)
- HNRNPA3 (heterogeneous nuclear ribonucleoprotein A3)
- BET1 (Bet1 golgi vesicular membrane trafficking protein)
- C11orf71 (chromosome 11 open reading frame 71)
- DHRS12 (dehydrogenase/reductase 12)
- HIGD2A (HIG1 hypoxia inducible domain family member 2A)
- DNAJC6 (DnaJ heat shock protein family (Hsp40) member C6)
- ACTL8 (actin like 8)
- HSPA1L (heat shock protein family A (Hsp70) member 1 like)
- JUN (Jun proto-oncogene, AP-1 transcription factor subunit)
- EZR (ezrin)
- RTL8C (retrotransposon Gag like 8C)
- AGO2 (argonaute RISC catalytic component 2)
- CAV2 (caveolin 2)
- ENTREP3 (endosomal transmembrane epsin interactor 3)
- ADCY1 (adenylate cyclase 1)
- TATDN2 (TatD DNase domain containing 2)
- LMO4 (LIM domain only 4)
- DNM1L (dynamin 1L)
- FUBP1 (far upstream element binding protein 1)

Down-regulated or lower (119):
- ACTB (actin beta)
- ACTR5 (actin related protein 5)
- ADAM3A (ADAM metallopeptidase domain 3A (pseudogene))
- ADAM5 (ADAM metallopeptidase domain 5 (pseudogene))
- ADRA1A (adrenoceptor alpha 1A)
- AFF1 (ALF transcription elongation factor 1)
- AGGF1 (angiogenic factor with G-patch and FHA domains 1)
- ALAD (aminolevulinate dehydratase)
- ALOX12 (arachidonate 12-lipoxygenase, 12S type)
- ALOX12B (arachidonate 12-lipoxygenase, 12R type)
- AMH (anti-Mullerian hormone)
- AP1M2 (adaptor related protein complex 1 subunit mu 2)
- APC2 (APC regulator of Wnt signaling pathway 2)
- APMAP (adipocyte plasma membrane associated protein)
- APPBP2 (amyloid beta precursor protein binding protein 2)
- ARFIP2 (ARF interacting protein 2)
- ARHGAP35 (Rho GTPase activating protein 35)
- ASXL2 (ASXL transcriptional regulator 2)
- ATP6V1D (ATPase H+ transporting V1 subunit D)
- ATP9A (ATPase phospholipid transporting 9A)
- ATRX (ATRX chromatin remodeler)
- AURKA (aurora kinase A)
- BBIP1 (BBSome interacting protein 1)
- BCL6 (BCL6 transcription repressor)
- BTD (biotinidase)
- BTN3A1 (butyrophilin subfamily 3 member A1)
- CACNA1I (calcium voltage-gated channel subunit alpha1 I)
- CADM3 (cell adhesion molecule 3)
- CANT1 (calcium activated nucleotidase 1)
- CAPNS1 (calpain small subunit 1)
- CAPZA2 (capping actin protein of muscle Z-line subunit alpha 2)
- CASKIN2 (CASK interacting protein 2)
- CASP2 (caspase 2)
- CBLB (Cbl proto-oncogene B)
- CCDC33 (coiled-coil domain containing 33)
- CCHCR1 (coiled-coil alpha-helical rod protein 1)
- CCL19 (C-C motif chemokine ligand 19)
- CCNC (cyclin C)
- CD84 (CD84 molecule)
- CD86 (CD86 molecule)
- CDC14B (cell division cycle 14B)
- CDK10 (cyclin dependent kinase 10)
- CDK2 (cyclin dependent kinase 2)
- CDKL5 (cyclin dependent kinase like 5)
- CEP135 (centrosomal protein 135)
- CES3 (carboxylesterase 3)
- CETP (cholesteryl ester transfer protein)
- CHST3 (carbohydrate sulfotransferase 3)
- CIAO3 (cytosolic iron-sulfur assembly component 3)
- CILP (cartilage intermediate layer protein)
- CLSTN1 (calsyntenin 1)
- CMAS (cytidine monophosphate N-acetylneuraminic acid synthetase)
- CYP2D6 (cytochrome P450 family 2 subfamily D member 6 (gene/pseudogene))
- DAXX (death domain associated protein)
- DEGS1 (delta 4-desaturase, sphingolipid 1)
- DICER1 (dicer 1, ribonuclease III)
- DNAI2 (dynein axonemal intermediate chain 2)
- DNAJC4 (DnaJ heat shock protein family (Hsp40) member C4)
- DNAJC9 (DnaJ heat shock protein family (Hsp40) member C9)
- DNASE1L1 (deoxyribonuclease 1 like 1)
- DPYD (dihydropyrimidine dehydrogenase)
- DUSP3 (dual specificity phosphatase 3)
- EBAG9 (estrogen receptor binding site associated antigen 9)
- EED (embryonic ectoderm development)
- EIF4EBP1 (eukaryotic translation initiation factor 4E binding protein 1)
- ESRRA (estrogen related receptor alpha)
- ESS2 (ess-2 spliceosome associated protein)
- FAM149B1 (family with sequence similarity 149 member B1)
- FAM215A (family with sequence similarity 215 member A)
- FCGR1A (Fc gamma receptor Ia)
- FIRRM (FIGNL1 interacting regulator of recombination and mitosis)
- FOLH1 (folate hydrolase 1)
- GFI1B (growth factor independent 1B transcriptional repressor)
- GMPR2 (guanosine monophosphate reductase 2)
- GPX7 (glutathione peroxidase 7)
- GRK3 (G protein-coupled receptor kinase 3)
- GUCY1A2 (guanylate cyclase 1 soluble subunit alpha 2)
- HADHA (hydroxyacyl-CoA dehydrogenase trifunctional multienzyme complex subunit alpha)
- HEBP1 (heme binding protein 1)
- HK3 (hexokinase 3)
- HLA-DRA (major histocompatibility complex, class II, DR alpha)
- HLTF (helicase like transcription factor)
- HMGCR (3-hydroxy-3-methylglutaryl-CoA reductase)
- HROB (homologous recombination factor with OB-fold)
- JMJD6 (jumonji domain containing 6, arginine demethylase and lysine hydroxylase)
- LAGE3 (L antigen family member 3)
- LSR (lipolysis stimulated lipoprotein receptor)
- LST1 (leukocyte specific transcript 1)
- MAPK9 (mitogen-activated protein kinase 9)
- MAPKAPK5 (MAPK activated protein kinase 5)
- MELK (maternal embryonic leucine zipper kinase)
- MYL9 (myosin light chain 9)
- MYO1F (myosin IF)
- NALF2 (NALCN channel auxiliary factor 2)
- NGRN (neugrin, neurite outgrowth associated)
- NOP14-AS1 (NOP14 antisense RNA 1)
- NR3C1 (nuclear receptor subfamily 3 group C member 1)
- OGT (O-linked N-acetylglucosamine (GlcNAc) transferase)
- OPLAH (5-oxoprolinase, ATP-hydrolysing)
- OXCT1 (3-oxoacid CoA-transferase 1)
- PAFAH1B3 (platelet activating factor acetylhydrolase 1b catalytic subunit 3)
- PARP2 (poly(ADP-ribose) polymerase 2)
- PSMC6 (proteasome 26S subunit, ATPase 6)
- QTMAN (queuosine-tRNA mannosyltransferase)
- RAB11FIP2 (RAB11 family interacting protein 2)
- RAB27A (RAB27A, member RAS oncogene family)
- RRP8 (ribosomal RNA processing 8)
- SACK1E (scaffolding CK1 anchoring protein E)
- SHC1 (SHC adaptor protein 1)
- SMYD3 (SET and MYND domain containing 3)
- SNCA (synuclein alpha)
- STAMBP (STAM binding protein)
- STAT5B (signal transducer and activator of transcription 5B)
- TGFBR2 (transforming growth factor beta receptor 2)
- TIMELESS (timeless circadian regulator)
- TMEM230 (transmembrane protein 230)
- TOR1A (torsin family 1 member A)
- ZDHHC6 (zDHHC palmitoyltransferase 6)
- ZSCAN2 (zinc finger and SCAN domain containing 2)
